# (R)-Verapamil (hydrochloride)_RKO

Organism: Homo sapiens
Source: Harmonizome dataset Tahoe Therapeutics Tahoe 100M Perturbation Atlas
Set type: drug perturbation
Association: gene-drug perturbation associations by differential expression of gene following drug perturbation
Measurement: gene expression by RNA-seq

(R)-Verapamil (hydrochloride) perturbation in RKO cell line (Tahoe Therapeutics)

Increased expression (100):
- FLNB (filamin B)
- ELL2 (elongation factor for RNA polymerase II 2)
- ZEB1 (zinc finger E-box binding homeobox 1)
- RPS3 (ribosomal protein S3)
- ITGB1 (integrin subunit beta 1)
- RPS12 (ribosomal protein S12)
- RPS2 (ribosomal protein S2)
- HSP90B1 (heat shock protein 90 beta family member 1)
- SET (SET nuclear proto-oncogene)
- STC1 (stanniocalcin 1)
- C2CD2 (C2 calcium dependent domain containing 2)
- NDRG1 (N-myc downstream regulated 1)
- ARHGAP22 (Rho GTPase activating protein 22)
- RACK1 (receptor for activated C kinase 1)
- FRMD4A (FERM domain containing 4A)
- LDHA (lactate dehydrogenase A)
- HSP90AB1 (heat shock protein 90 alpha family class B member 1)
- STK4 (serine/threonine kinase 4)
- JUN (Jun proto-oncogene, AP-1 transcription factor subunit)
- PSMD2 (proteasome 26S subunit ubiquitin receptor, non-ATPase 2)
- SERPINE1 (serpin family E member 1)
- LAMB3 (laminin subunit beta 3)
- SPRED2 (sprouty related EVH1 domain containing 2)
- JMJD1C (jumonji domain containing 1C)
- SGMS2 (sphingomyelin synthase 2)
- ACTN1 (actinin alpha 1)
- NFAT5 (nuclear factor of activated T cells 5)
- NAV3 (neuron navigator 3)
- EIF3A (eukaryotic translation initiation factor 3 subunit A)
- CAPN2 (calpain 2)
- NUP58 (nucleoporin 58)
- NACA (nascent polypeptide associated complex subunit alpha)
- RPS4X (ribosomal protein S4 X-linked)
- GPBP1 (GC-rich promoter binding protein 1)
- ADTRP (androgen dependent TFPI regulating protein)
- APP (amyloid beta precursor protein)
- RASA2 (RAS p21 protein activator 2)
- ABL2 (ABL proto-oncogene 2, non-receptor tyrosine kinase)
- ERRFI1 (ERBB receptor feedback inhibitor 1)
- FBXO11 (F-box protein 11)
- IGF2BP2 (insulin like growth factor 2 mRNA binding protein 2)
- CYP51A1 (cytochrome P450 family 51 subfamily A member 1)
- HSPA5 (heat shock protein family A (Hsp70) member 5)
- AKAP12 (A-kinase anchoring protein 12)
- TPT1 (tumor protein, translationally-controlled 1)
- CORO1C (coronin 1C)
- YWHAG (tyrosine 3-monooxygenase/tryptophan 5-monooxygenase activation protein gamma)
- TMF1 (TATA element modulatory factor 1)
- TEX10 (testis expressed 10)
- PPP2R2A (protein phosphatase 2 regulatory subunit Balpha)
- RSL1D1 (ribosomal L1 domain containing 1)
- DNAJC5 (DnaJ heat shock protein family (Hsp40) member C5)
- IARS1 (isoleucyl-tRNA synthetase 1)
- CALR (calreticulin)
- CHD1 (chromodomain helicase DNA binding protein 1)
- KIF5B (kinesin family member 5B)
- CSNK1A1 (casein kinase 1 alpha 1)
- IFI6 (interferon alpha inducible protein 6)
- HSPA8 (heat shock protein family A (Hsp70) member 8)
- EEF2 (eukaryotic translation elongation factor 2)
- PHC2 (polyhomeotic homolog 2)
- KMT2E (lysine methyltransferase 2E (inactive))
- PABPC1 (poly(A) binding protein cytoplasmic 1)
- EFNB2 (ephrin B2)
- RLF (RLF zinc finger)
- AFDN (afadin, adherens junction formation factor)
- PDIA6 (protein disulfide isomerase family A member 6)
- PTPN1 (protein tyrosine phosphatase non-receptor type 1)
- PRRC2C (proline rich coiled-coil 2C)
- MCL1 (MCL1 apoptosis regulator, BCL2 family member)
- PSME4 (proteasome activator subunit 4)
- ATP13A3 (ATPase 13A3)
- FN1 (fibronectin 1)
- TFPI (tissue factor pathway inhibitor)
- SPAG9 (sperm associated antigen 9)
- MAST4 (microtubule associated serine/threonine kinase family member 4)
- WAC (WW domain containing adaptor with coiled-coil)
- CHIC2 (cysteine rich hydrophobic domain 2)
- FHL2 (four and a half LIM domains 2)
- GNL3 (G protein nucleolar 3)
- SCAF8 (SR-related CTD associated factor 8)
- CDC73 (cell division cycle 73)
- KDM3A (lysine demethylase 3A)
- G3BP2 (G3BP stress granule assembly factor 2)
- ZFP36L1 (ZFP36 like 1 zinc finger CCCH-type)
- ARIH1 (ariadne RBR E3 ubiquitin protein ligase 1)
- ZNF146 (zinc finger protein 146)
- ANXA5 (annexin A5)
- MTDH (metadherin)
- GFPT2 (glutamine--fructose-6-phosphate transaminase 2)
- EFR3A (EFR3 homolog A)
- NAP1L1 (nucleosome assembly protein 1 like 1)
- RPS17 (ribosomal protein S17)
- BHLHE40 (basic helix-loop-helix family member e40)
- S100A10 (S100 calcium binding protein A10)
- SMURF2 (SMAD specific E3 ubiquitin protein ligase 2)
- PFDN2 (prefoldin subunit 2)
- EXT1 (exostosin glycosyltransferase 1)
- OSBPL8 (oxysterol binding protein like 8)
- HSPA9 (heat shock protein family A (Hsp70) member 9)

Decreased expression (100):
- ACTG1 (actin gamma 1)
- MT2A (metallothionein 2A)
- RPL35A (ribosomal protein L35a)
- RPLP1 (ribosomal protein lateral stalk subunit P1)
- PFN1 (profilin 1)
- HSP90AA1 (heat shock protein 90 alpha family class A member 1)
- RPLP2 (ribosomal protein lateral stalk subunit P2)
- LOC112694756 (uncharaterized LOC112694756)
- RPS6 (ribosomal protein S6)
- DIAPH3 (diaphanous related formin 3)
- DLC1 (DLC1 Rho GTPase activating protein)
- RPS20 (ribosomal protein S20)
- RPL7 (ribosomal protein L7)
- GAPDH (glyceraldehyde-3-phosphate dehydrogenase)
- RPL7A (ribosomal protein L7a)
- PBX3 (PBX homeobox 3)
- RPL30 (ribosomal protein L30)
- EEF1D (eukaryotic translation elongation factor 1 delta)
- POTEF (POTE ankyrin domain family member F)
- NF1 (neurofibromin 1)
- PRRC2B (proline rich coiled-coil 2B)
- RPLP0 (ribosomal protein lateral stalk subunit P0)
- LDHB (lactate dehydrogenase B)
- S100A2 (S100 calcium binding protein A2)
- RPS13 (ribosomal protein S13)
- VPS13B (vacuolar protein sorting 13 homolog B)
- RPS21 (ribosomal protein S21)
- ADAMTS6 (ADAM metallopeptidase with thrombospondin type 1 motif 6)
- NAV2 (neuron navigator 2)
- HMGA2 (high mobility group AT-hook 2)
- EXOC4 (exocyst complex component 4)
- ZBTB20 (zinc finger and BTB domain containing 20)
- ATP5F1B (ATP synthase F1 subunit beta)
- TEAD1 (TEA domain transcription factor 1)
- GNAS (GNAS complex locus)
- FAF1 (Fas associated factor 1)
- FOSL1 (FOS like 1, AP-1 transcription factor subunit)
- SBF2 (SET binding factor 2)
- RPL10A (ribosomal protein L10a)
- RPL28 (ribosomal protein L28)
- CALD1 (caldesmon 1)
- SUPT3H (SPT3 homolog, SAGA and STAGA complex component)
- HIVEP2 (HIVEP zinc finger 2)
- MON2 (MON2 regulator of endosome-to-Golgi trafficking)
- TMSB10 (thymosin beta 10)
- RAB3IP (RAB3A interacting protein)
- NABP1 (nucleic acid binding protein 1)
- TAS2R14 (taste 2 receptor member 14)
- RPL9 (ribosomal protein L9)
- RPS16 (ribosomal protein S16)
- ASAP1 (ArfGAP with SH3 domain, ankyrin repeat and PH domain 1)
- TBC1D5 (TBC1 domain family member 5)
- DEK (DEK proto-oncogene)
- DENND1A (DENN domain containing 1A)
- RPL27A (ribosomal protein L27a)
- RHOA (ras homolog family member A)
- UAP1 (UDP-N-acetylglucosamine pyrophosphorylase 1)
- LPP (LIM domain containing preferred translocation partner in lipoma)
- PDIA3 (protein disulfide isomerase family A member 3)
- ZSWIM6 (zinc finger SWIM-type containing 6)
- SAMD4A (sterile alpha motif domain containing 4A)
- RPL19 (ribosomal protein L19)
- HERC4 (HECT and RLD domain containing E3 ubiquitin protein ligase 4)
- PPDPF (pancreatic progenitor cell differentiation and proliferation factor)
- NR6A1 (nuclear receptor subfamily 6 group A member 1)
- ARID4B (AT-rich interaction domain 4B)
- RPL38 (ribosomal protein L38)
- FRMD6 (FERM domain containing 6)
- SMC4 (structural maintenance of chromosomes 4)
- TUBA1C (tubulin alpha 1c)
- RPS19 (ribosomal protein S19)
- ARPC2 (actin related protein 2/3 complex subunit 2)
- AHI1 (Abelson helper integration site 1)
- MED27 (mediator complex subunit 27)
- AEBP2 (AE binding protein 2)
- RTN4 (reticulon 4)
- GART (phosphoribosylglycinamide formyltransferase, phosphoribosylglycinamide synthetase, phosphoribosylaminoimidazole synthetase)
- G2E3 (G2/M-phase specific E3 ubiquitin protein ligase)
- RPL13A (ribosomal protein L13a)
- ZBTB43 (zinc finger and BTB domain containing 43)
- TUBA1B (tubulin alpha 1b)
- EEF1G (eukaryotic translation elongation factor 1 gamma)
- N4BP2L2 (NEDD4 binding protein 2 like 2)
- MKLN1 (muskelin 1)
- COL27A1 (collagen type XXVII alpha 1 chain)
- RPL8 (ribosomal protein L8)
- MT1X (metallothionein 1X)
- HNRNPA1 (heterogeneous nuclear ribonucleoprotein A1)
- ARID2 (AT-rich interaction domain 2)
- SRRM2 (serine/arginine repetitive matrix 2)
- UBXN4 (UBX domain protein 4)
- IMMP2L (inner mitochondrial membrane peptidase subunit 2)
- PTK2 (protein tyrosine kinase 2)
- FNIP1 (folliculin interacting protein 1)
- ASNS (asparagine synthetase (glutamine-hydrolyzing))
- RPL34 (ribosomal protein L34)
- RPL21 (ribosomal protein L21)
- RAB3GAP1 (RAB3 GTPase activating protein catalytic subunit 1)
- SND1 (staphylococcal nuclease and tudor domain containing 1)
- KIF20B (kinesin family member 20B)
